Organism: Mus musculus (genes given as human orthologs)
Source: ChEA3 benchmark signatures
Content: genes that go up after a single transcription factor is knocked out, knocked down or overexpressed (GEO study)

Genes (281):
AARSD1, ABHD12, ABHD17B, ACACA, ACTR6, ADIPOR2, ADRB2, AHCYL2, AK2, AKIP1, AKT2, ALG14, ALG3, ALG5, AMZ2, ANXA1, AP5M1, API5, APIP, APOBEC1, ARCN1, ASF1A, ASXL1, ATP6V1E1, ATP6V1H,
BCAP29, BHLHE41, BLOC1S2, BRCC3, CAPNS1, CCDC152, CCDC28A, CCNB1IP1, CCR5, CD69, CDCA7, CECR2, CEP43, CEP55, CEP57, CEPT1, CIRBP, CLCN5, CLDN20, CMAHP, CMC2, CNN3, CNOT8, COPS5, CTSE,
CXCR4, CYB5D1, CYP2R1, DBF4, DDX28, DDX47, DENND5B, DHFR, DNAH8, DPAGT1, DUSP1, DYNLT3, EBP, ECHDC1, EEF1E1, EGLN2, EHD4, EID3, EIF1AX, ELMOD3, EMB, ENO1, ENTPD1, EPHX1, ERGIC1,
ETFBKMT, ETFRF1, EXD2, FHL3, FKBP5, FUT8, GALNT1, GCSH, GDPD3, GEMIN6, GET3, GIMAP3P, GKAP1, GLO1, GLOD4, GLRX3, GLT8D1, GMEB2, GMFG, GNPDA2, GNS, GOLIM4, GPALPP1, GPR137B, GPR151,
GPRC5B, GSK3A, GTF2B, H2AC15, H2AC6, H2BC4, HCFC2, HERC4, HHAT, HINT3, HMGN5, HS3ST1, HSCB, ID2, IFIT1, IFIT3, IL4I1, INSL6, IPO8, IRF8, JAK2, KIF20B, KLHL6, KPNA2, KYAT3,
LCLAT1, LILRA6, LY96, LYAR, LYSET, MACROH2A2, MAD2L1, MAGOHB, MCEE, MCM4, MCM7, MED10, MED6, MFSD1, MGLL, MGST1, MICU2, MIR186, MIR340, MIR374B, MIR599, MNDA, MOCS2, MOSPD2, MRPL57,
MRPS25, MRPS26, MSH5, MTCP1, MYC, NDUFB6, NIFK, NUBPL, NUDT15, NUP88, NUTF2, OGFRL1, OMD, OOSP2, PA2G4, PCGF6, PCMTD1, PDCD4, PDPR, PHPT1, PIK3IP1, PIP5K1B, PITPNB, PLGRKT, PMPCB,
POLR1B, PPP1R21, PRELID2, PRKCE, PSMC1, PSMD7, PTGES3L, PTPN22, PUS10, QTMAN, QTRT2, RAB18, RAB9A, RAP1B, RGS13, RGS2, RHOQ, RIDA, RND3, RPRD1A, RWDD4, SAP30, SAT1, SC5D, SEPSECS,
SEPTIN7, SERPINE2, SESN1, SETBP1, SGK3, SIRT1, SKA2, SLA, SLC15A2, SLC30A4, SLC33A1, SLC35G2, SLC39A10, SMURF2, SNAPC5, SNORA2C, SNORA70, SNORD1B, SNORD33, SNORD49A, SNORD58B, SNORD61, SNORD68, SNORD82, SNORD96A,
SNX4, SORL1, SPATA13, SPATA6, SRGN, SSH2, SSR2, ST6GALNAC1, ST6GALNAC2, STARD6, STARD7, SYAP1, SYCP1, SYMPK, TACO1, TAF1A, TARS1, TCEAL1, TENT4A, TEX261, TFCP2, TFDP2, TIMM21, TIPIN, TMED4,
TMEM106B, TMEM167B, TMEM209, TMEM243, TMX2, TNFAIP8, TPGS2, TRIAP1, TRIM23, TRIP4, TSC22D3, TSEN15, TSPAN5, TTL, TXNDC17, TXNL4B, UBA2, UBE2Q2, UBE2V1, UBR7, UBXN7, VAMP7, VCPKMT, WBP1, WDR12,
XIST, YEATS4, ZCCHC9, ZFP1, ZFP36L2, ZNF318

Experiment: IRF8 KO MOUSE GSE24972 CREEDSID GENE 2997 UP
